Organism: Chlorocebus sabaeus
Source: BioGRID ORCS
Library: African green monkey CRISPRn  (CP0070) (CRISPRn, knockout, Cas9-v1)
Format: Pool, positive and negative selection
Genes scored: 21672
Analysis: Delta Z scores
Hit criterion: Score.1 (Z-score) > 2.17 OR Score.1 (Z-score) < -2.17
Study: Wei J (2020), PMID 33147444

Hits (827):
ACE2, JMJD6, PHIP, SMARCA4, UBXN7, DRG1, KDM6A, CTSL, UBE2Q1, RAD54L2, ARID1A, PHF6, ZNF628, RASD1, VPS16, HAT1, HMGB1, NIPA2, DYRK1A, SRGAP3, VPS11, PCBD1, UBE2M, BEND6, SUV39H2,
LDB1, MED12, ZC3H15, NPTX1, PPIG, VPS18, ZFYVE26, LOC103225889, SRRD, SMARCC1, PKMYT1, GEMIN7, 103214631, CKS2, TMEM229A, MAZ, ANP32B, SPTY2D1, SIRPD, DPF2, SAR1A, 103222736, SLC66A2, KANK3, FASTKD1,
FTSJ1, EIF3A, ZNF408, H2AZ1, LTBP2, KDM4A, TMEM38A, 103244676, SNX27, AFAP1L1, SLC2A8, ZNF75A, LOC103233949, ATAD2, MIDEAS, 103237687, IKZF2, CD58, NPHP3, LOC103242696, NRIP1, SLAMF1, ADAMTS4, BRD9, LOC103235278,
NEK1, GRAMD2B, APOL2, CNOT4, CD244, LOC103221743, HSPA1A, LOC103243482, LOC103243480, GPSM1, SYT11, KPNA4, AMMECR1L, LOC103239142, DHX29, LOC103244934, KMT2D, HCN3, 103228799, SPSB2, 103214904, ZNF831, SIAH1, CDKN2AIP, PNPLA1,
PSPN, LOC103247490, LOC103247071, IRS1, SSNA1, ZNF326, LOC103234288, USP46, LOC103240161, RPS6KA1, ELOA, SLFN12, SSMEM1, LOC103243357, EIF3B, BRD1, SMIM15, 103224576, SMARCAD1, PRRT1, SMARCB1, POMT1, VPREB3, C2H20orf144, LOC103232245,
HELZ, PRRC2B, SLC26A3, BECN1, GTF2F2, LYSET, SIK1, RYBP, 103215046, ST6GALNAC1, LUZP2, LOC103242146, ABITRAM, ZFP90, AGMAT, RPS11, EIF3D, SERPINA9, SPRED2, KRTAP7-1, RREB1, CHST3, HHIPL1, EIF4E2, RAB7A,
CD248, NEK7, IPO9, ANKS3, UBE2G1, RNF146, FAM234A, ACAP3, 103240936, ZCCHC7, HSDL1, CHCHD5, 103223590, 103228190, LOC103247700, LCOR, TXNL4B, SYBU, LOC103231764, TRAF3, 103235154, NF2, CEBPZ, FNDC8, PTAFR,
RECK, 103225848, 103217278, CCR5, PLEKHH1, EIF5A2, NF1, ZNF426, EVL, FOXO3, WBP2NL, SLC4A8, SRCAP, MTA2, RAB36, TBC1D22A, LOC103218947, WFIKKN1, LOC103223968, GPA33, SHLD3, FADS1, LOC103247923, CREM, STMN2,
HRK, DENR, SLFN11, DHX34, RWDD1, LOC103222907, MLLT1, CHST1, STK40, TOM1L1, COL1A2, CCL24, SNX11, MINPP1, BCOR, ARMCX2, 103222388, ERICH4, PPARG, MUTYH, SSBP4, AP3M1, SACK1E, CD8B, MYO1A,
LOC103243481, HOXA3, WAC, 103228952, GET3, TAC1, NEUROG3, LOC103247909, PLSCR1, DRGX, SYCE2, 103247704, 103232974, LAMB2, PDK2, ESRP1, ZNF135, RDH16, F13B, LOC103238550, LMF1, ABCA6, LOC103215006, KCNK13, RAB5C,
103222180, 103231023, C6H19orf44, 103216785, GPR65, MORN3, NOL4L, TBC1D1, PSENEN, RBMS2, 103236722, UNC5C, OVCA2, PHF20, VHLL, 103246987, LRATD1, LOC103240340, 103242126, HIBCH, ZNF48, SUV39H1, KLF1, KLHL5, CYC1,
LOC103238606, MNMIP1, SLCO2B1, NOL4, BEND3, 103234468, CACNA1E, IQGAP2, RPS6KA2, PAEP, 103216795, PI4KB, LRRC53, SOX9, NUAK1, SIX3, KLHL38, 103241369, GOT2, TRIM16, TPM4, PLCD1, SMARCE1, ANKRD11, PFN2,
PLN, GOLGB1, LOC103222426, NOP14, MGAM2, IGFBP6, RBSN, TEX51, WASHC4, RYR2, LOC103215303, CREB3L3, GPATCH8, DMBX1, DNPH1, NAA10, ZNF721, KIF4B, LOC103242597, MCEE, GRM8, MBNL1, PCGF5, NABP2, LOC103226253,
DRG2, SIRT1, MAST2, DEFB123, AP1S3, AFF1, ZNF227, AJUBA, GABRB1, RNF6, DMRT3, CNTD1, LOC103247033, LOC103231363, LOC103240328, DGKH, ABCA1, SLC4A4, LOC103239662, CBLN2, SAMD7, PRPS2, TRIM28, CXXC4, LRRC36,
EEF1AKMT1, AKAP8, INPP4A, TAS1R2, LHFPL6, STAG2, CFAP221, AK7, 103217500, ERICH6, CANT1, CIROZ, TMX3, ALDH1A2, HOOK2, VPS45, CUL3, CDC42BPB, TMEM127, KPNA1, RNF2, RORA, CCL21, NTN4, CD2,
KIRREL2, CTNNB1, CAPN9, SOX8, TCF3, SETD9, FCGR2A, CXADR, ANKRD40, HTRA1, PACS1, ARHGAP26, XK, ORAI2, ATP6V1B1, 103230306, ACTG2, CYP17A1, LOC103240144, SF3A2, ASXL1, BTG2, STC2, GJB6, TET2,
TAC3, SLC6A1, LOC103243120, GLYAT, NOS1, LOC103245184, TH, LOC103226254, ZNF217, TCAP, DNAJB8, ENTHD1, MLANA, OR56B1, GOLGA2, ZBTB10, ZNF770, DDX4, LOC103232593, LOC103243461, SPIC, MZF1, CLUL1, OR9A2, CTNND2,
KLRK1, IGFL4, LOC103231316, RMDN3, CLDN19, AMOTL2, GRP, AADACL2, SLC27A4, LOC103222956, MTOR, FAM193A, UVRAG, CTSV, VAMP3, FXR2, CDC6, KPNA3, LOC103227723, XPO4, NHSL2, BBX, LOC103235848, SETDB1, SLC9C2,
SMG7, LRRC75B, PPA2, RMI2, ITGAX, CALCRL, ZBTB34, TAS2R3, MORC3, AGO2, DMXL1, MPPE1, CWF19L1, TNFRSF12A, STK17B, EPC2, FBLN7, ZNF846, YIPF6, STX6, FOXRED1, ADGRF4, YBEY, LRRC8C, LOC103217904,
LOC103221995, HNRNPA2B1, ACSS2, BAZ1B, DPY19L1, MGP, LOC103235192, 103218294, TMED2, RBMXL1, ATP1B2, LOC103247807, BOD1L1, FDXR, TIA1, 103246545, 103236827, 103216639, IQGAP1, IFI35, RBM7, POLE4, DENND6A, AKAP8L, CYP2S1,
ABCG8, MTG2, SGPP2, NPNT, LOC103247921, TMEM178B, PROSER1, MTF1, NO_SITE_118, DIO1, CHMP5, HERPUD2, LOC103240552, LOC103236150, ATP6AP1, COX16, TNFAIP8L1, RAP1A, ECPAS, TMPRSS15, ZNF354A, LOC103227348, RLBP1, CFAP53, 103234486,
TRIT1, NCBP2AS2, LDLRAD3, LOC103224501, LY9, CRPPA, HSD17B14, ZNF175, LOC103236828, LOC103235066, 103214915, CATSPER3, LOC103231329, CPNE3, SATB2, TPGS2, NFIA, WDR20, RNASEH2A, LOC103219015, KIF16B, ARHGEF28, LOC103225611, TDO2, 103237741,
MRPL17, TOMM70, RUNX2, POLG2, NUDT13, RESP18, TMT1B, LRRD1, APOBEC3D, DDX17, TSEN34, KRT17, MAP4, SOS1, FRMD3, C4H5orf22, PIGO, 103214325, ZMYM2, CYP2W1, LRRN3, MRPL3, FBXO42, MRPS30, IL12RB1,
MED21, CAMP, ASB10, USP32, YIPF3, TADA3, MIIP, SARAF, DBI, RCE1, STRADA, ADAM29, MAPRE3, KHK, TEAD2, ADGRG6, SLC25A27, CHMP1B, RIC8A, MLLT11, DDX28, OAS1, RNASEH2B, DCC, CYP3A7,
103216782, TMEM41B, PRKCE, CHST9, E2F2, LOC103247856, TROAP, LOC103227550, USF2, POLE3, SENP7, LOC103245733, C8H8orf76, EIF4G1, NPR1, FASTKD5, LOC103234659, SEMA4G, HIVEP3, MYOD1, ATP6V0E1, SRC, LOC103232463, GLCE, 103247130,
LOC103247929, 103232720, MEN1, PIGF, LOC103218600, ING4, SETX, NAPEPLD, SLC39A14, EAF1, METTL8, 103242105, ARHGAP18, DEK, POLG, KCNN1, UBR5, TMEM208, CAPS2, LOC103222003, CC2D2B, PDE6B, LRP12, KDELR3, NKX3-2,
WWTR1, SELENOH, FOXN2, 103214917, 103235909, SPIN1, FOXO1, EEFSEC, SLIT3, LOC103245440, MTERF4, FAM216B, 103223583, AMN1, MIPEP, CCIN, MED16, NSD3, CAMK2G, PIGW, AMPD3, ATG2B, CEP135, DGKI, PIAS2,
CCDC15, CCNL1, LRRC47, CKB, 103232907, SCML1, TMPRSS7, MRPL58, ZFYVE16, ZNF518A, MTMR8, CCDC122, CDRT4, SMIM10L3, FCGBP, LRRTM1, CHD7, STK35, MARVELD3, SEC31B, DNAAF5, TNFSF18, GPR174, NO_SITE_237, E2F3,
DOCK9, CCDC9, VTA1, DUSP14, DNAJC11, TTC22, ZCCHC17, NAA16, CD9, RAB11B, PTPMT1, NCOA2, TEPSIN, ZMAT4, KDM8, GABBR1, VPS50, 103237442, ATRN, CEACAM19, RERE, CYP2A28, 103243477, LOC103234988, PDE4DIP,
LOC103226819, TTYH1, ADAD2, IPO5, KRT14, AKT3, SMG9, XPO6, ERAL1, MMD2, USP48, PUS3, NBAS, LCN9, UROD, LOC103248233, PGAP2, RLF, OTUD5, DSG1, FEN1, 103231327, UIMC1, 103237861, LOC103231197,
PCDHB1, TCEA1, MRPL48, ERCC6L, BCKDHB, SLC38A11, USP34, HSP90AA1, MEMO1, REL, ZNF559, PIGX, PIGA, SLC35F1, NTRK3, PDCD6IP, LOC103232193, TMEM51, SSBP1, RESF1, SMAGP, MEF2A, PIAS1, SLC4A2, 103222393,
AP2M1, HEMK2, PIGB, MRPS12, CRKL, GIMAP6, FBXO22, SIRT7, MGME1, RHBDL3, KAT14, ASF1A, GATC, XPO5, PIGG, INTS6, DERPC, KAT6A, NKRF, CRAMP1, AFAP1L2, KMT2B, NR5A2, CHD2, BRAF,
TBK1, PIGV, CTPS1, DPM1, RBM10, TOPORS, NUDCD3, OXSM, HSPA8, LOC103233156, CCDC6, 103223588, NONO, SCLY, ATRX, DNAAF9, WDR4, SGF29, ZNF250, SIVA1, CABIN1, KDM3B, H1-4, BPTF, ASB7,
HIRA, TRIP12

Screen: Increased/decreased resistance to virus in Vero-E6|VERO C1008, Virus: VSV-SARS-CoV-2-S (vesicular stomatitis virus expressing the SARS-CoV-2 spike) 0.1 MOI
The viral screen identified genes that confer resistance (pro-viral) or sensitization (anti-viral) when targeted by sgRNAs, with a minimum FDR of 0.03 for non-targeting controls. These are indicated by a positive Z-score for enrichment (pro-viral genes knocked out) or depletion (anti-viral genes knocked out), respectively.
Cells: Vero-E6|VERO C1008 (African green monkey kidney cell line)
Setup: Virus Exposure, 7 Days, Virus: VSV-SARS-CoV-2-S (vesicular stomatitis virus expressing the SARS-CoV-2 spike) 0.1 MOI
Phenotype: response to virus
